Perturbed factor: Zbp1 (DataSet_11_252)
Organism: Mus musculus
Source: KnockTF
Method: differential expression after knockdown or knockout of a transcription factor or cofactor; direction is not given

Most changed genes, in the source's order (500):
Btg3, Col2a1, Panx3, Ca3, Aoc3, Rps6ka6, Pnck, Lum, Pira11, Cpt1b, Ckmt1, Npnt, Popdc2, Rnf183, Gsta4, 1700051A21Rik, Mmp3, Ntrk3, Matn4, Aldoart1, Ltb4r1, Foxl2, P4htm, D130043K22Rik, Pax8,
Colec10, Scml2, Entpd3, Cyp2c55, Ptgis, Rxfp3, Plin4, Krt19, Bhlhe22, Scg2, H19, Sncg, C4b, Ifi27l2b, Zkscan16, E330013P04Rik, Klra4, Ptn, Fam180a, Col8a2, Vmn1r90, Gzmb, Svopl, Ltb4r2, Cd300c,
Gpr17, Cys1, Zkscan2, Emilin3, Fzd10, Ppef2, Cnn1, Endou, Guca2b, Hapln1, Wif1, Smpd3, Slc10a6, Slc22a2, Aqp1, Sfrp2, Klhdc8a, Prdm8, A3galt2, Rem2, Cfhr2, Slc26a7, Marveld2, Ddo, Popdc1,
Hecw1, Orm1, Chst13, Aqp7, Dnajc6, Fn3k, Ica1l, Ppp2r2c, Omd, 4921525O09Rik, Tnn, Spint1, Adh1, Asic3, AU040972, Sstr2, Sned1, Gm5122, 1700017G19Rik, Lrguk, Zfp474, Zfp872, Pcbd1, Actg2, Serpine3,
Notum, Ddx43, Megf6, Ankrd66, Pira1, Foxp2, Slc1a6, Alpl, Tnfaip8l3, Prss42, Sp7, Plcd4, Slfn1, Fam167a, Ttll13, BC035044, Cxcl12, Slc13a5, Bcl2a1a, Lbx2, Luzp2, Sh2d4b, Fam186b, Cmya5, Mylk,
Ptprz1, Fam178b, Kcne4, Gpihbp1, Papolb, Bmp4, Dpep1, Tinagl1, Cbr2, Hhip, Hc, S100a7a, Tmem40, D630039A03Rik, Slco2a1, Sytl3, St6galnac2, Gm19299, Mme, Nron, Fbp1, S100b, Fbln1, Top6bl, Serpina12,
Lgals2, F5, Bik, Gprin1, Ptger3, Fbxo40, Muc13, Sim1, Adora3, Csrnp3, Igsf1, Paqr9, Rph3al, Tagln, S100a8, Fam246a, Pappa2, Spns2, A630019I02Rik, B3gnt5, Spmap1, Tmie, Gm20172, Or14j2, Eps8l2,
Rassf6, Rsph4a, Slc14a1, Fbxl13, Tppp, Plagl1, Klk10, Tex54, Synpo2, Itga10, Slco1a5, Sox8, Prss30, Gimap4, Klhl32, Zbp1, Susd5, Vsnl1, 4932441J04Rik, Slc1a3, Stmn4, Cxcl1, Mrap, Emid1, Dio3os,
Dgkg, Tmem179, Adam23, Npr3, Myh11, Kcnq2, Snai3, H2-Q9, Timp3, Espn, Stmn2, Adamts15, Sall3, Cd248, C2cd4c, Foxi2, Mn1, Rd3, Cldn5, Samd12, D430036J16Rik, Cacna2d3, Foxs1, Itgb6, Nrep,
Dact2, Rtn4rl2, Spata25, Kcns3, Spa17, Scn8a, Irs3, Dynap, Ffar4, Acta1, Tbxa2r, Camk2a, Mir704, Mlip, Pfn4, Nr1i3, 4933401D09Rik, Crispld2, Hpx, Unc45b, Zfp781b, Enpep, Hfm1, Fbn2, Lmod1,
Kcnh1, Galnt15, Plb1, Tssk2, 4833412C05Rik, D930028M14Rik, Slitrk5, Fhl1, A330049N07Rik, Srpk3, Clec11a, Dsc2, Robo2, Pet117, Bok, Fscn2, Lce1g, Pdk4, Mmp15, Ildr2, Tmem132b, Hgfac, Gjb5, Kcnma1, Ccl20,
Vtcn1, 4933405L10Rik, Lims2, 1700120K04Rik, 1700034J05Rik, Tgfb3, Gm805, Srcin1, Tmem200b, 9930111J21Rik2, 9530026P05Rik, Unc5c, Lctl, Scn4b, Prph, Ltbp2, Rtl1, Cxcl5, Il17d, Fam131c, Shd, Kank4, Sowahb, Smim33, Egflam,
Slc24a4, Rhag, Cth, Acta2, Zim1, Lypd1, Foxd3, Gja5, Tmprss4, Nt5e, Il1b, Fbxo27, Capn12, Slain1, 2310030G06Rik, Fgf9, Tnxb, Nxph3, A930007I19Rik, Fxyd2, Gm4598, Adcy4, Ccdc154, Sntg1, Xlr3b,
3425401B19Rik, Tead4, Ryr3, Gcm1, Akr1b1, Myom1, Scn5a, Masp2, Gpr21, Trim75, 4933438K21Rik, Ca12, Ctnnd2, Lbp, Tas1r2, Stk32b, Nrarp, Kng1, C330011F03Rik, Alox5, Slc1a1, Ibsp, Kcnq4, Fgfr2, Gzme,
Mir678, Htr1b, Negr1, D630023F18Rik, Mest, Foxi1, Fkbp6, Nuggc, Fxyd1, 4931408D14Rik, Fndc5, Limch1, Insm2, Efhc2, Lingo4, Pcsk6, Cd300e, Ppfia2, Syde2, Mpz, 0610040F04Rik, Cadm2, Or10v1, Faim2, Klrb1c,
2810032G03Rik, Sbspon, Rem1, Insc, Galnt18, Itga3, Acsm3, Ccdc150, Kcnt2, Vit, Nid1, Gm10857, Cd79a, Myl4, Adrb3, Cttnbp2, Col13a1, Kazn, Tubb1, Dpp4, Mc1r, Aif1l, Ift70a2, Hspb7, Fut1,
Mmp17, Pkp3, Kcnip2, Card10, E130310I04Rik, Cobl, Clic3, Tmem74, Gzmd, Muc6, Dgki, Hsf2bp, Actn3, Wnt10b, Itih5, Cdsn, Apobec2, Scube1, Lrrc32, Spint2, Filip1, Nos3, Kcnip3, Pdia2, Mmp24,
Myl1, AU021092, Tmem184a, Pnoc, Gm20125, Gap43, Cpa4, 1700001J11Rik, Ndnf, Zfp133-ps, Tnfsf4, 5730403I07Rik, Klhl23, Fgf18, Cpz, Trabd2b, 8430431K14Rik, Stx19, Ccm2l, D930032P07Rik, Hspb2, Zic5, Morn3, Prss50, Gm20187,
Shank1, Nxpe5, Mapk15, B4galnt4, Asb2, Padi1, C87198, A930006K02Rik, 9330102E08Rik, Lama5, Jph1, Bmp2, Tmsb15b1, Dmrta1, Bglap2, Galnt16, Hspb1, Cpb1, Gm10768, Snora65, F3, Cldn20, Frmd3, Slc7a1, Vipr2,
Or11a4, Ang2, Zfp536, Prdm13, Hid1, Tnfrsf25, Sox17, St6galnac3, Mmp10, A930003O13Rik, Gm19705, Dnai7, Shisa3, Asmt, Snord16a, Wnt4, Nup62cl, Mir1954, Rmnd1, 0610040B10Rik, Dclk3, Mustn1, Pir, Cdo1, Moap1
